# Peretinoin_SNU-1

Organism: Homo sapiens
Source: Harmonizome dataset Tahoe Therapeutics Tahoe 100M Perturbation Atlas
Set type: drug perturbation
Association: gene-drug perturbation associations by differential expression of gene following drug perturbation
Measurement: gene expression by RNA-seq

Peretinoin perturbation in SNU-1 cell line (Tahoe Therapeutics)

Increased expression (100):
PTMA HDAC9 EZR ANXA1 RPL3 PICALM INPP4B RPS3 FLNB ANKRD11 RPS8 ITGB1 PDGFC CRIM1 LPP RPL7A CLIP1 CLIC4 SLC38A2 ERRFI1 PPP1R15A TMSB4X SAMD4A HSP90AA1 TXNIP
RTN4 RPL19 TJP1 RPS6 RPS15A DIAPH3 CREB5 HSPA9 PDE4B HSPA8 ANLN MYOF RPL12 RAB27B TMSB10 TM4SF1 SFTPA2 RPS17 RPS12 CORO1C TPM4 SSBP2 ENO1 RPL37A RPL13A
APLP2 RPS13 CCNY B3GALT1 MYH9 FAT1 SRRM2 ITSN1 RPS6KA3 FRMD6 SPTBN1 ZEB1 H1-4 SPATS2L EEF1G ALDH1A2 SRGAP1 JMJD1C RPS27 TEAD1 PRELID2 HIVEP2 RBMS2 EIF4A2 RPS4Y1
HSP90AB1 EIF4G2 RPL31 RPS23 CLCN5 RPL35 EXT1 DOCK5 CSNK1A1 EPS8 UBR4 RPL21 BMP2K NAP1L1 BNIP3 PDLIM5 INTS6 NCEH1 FNDC3B DST SESN2 RAD18 MAST2 CPNE1 S100A9

Decreased expression (100):
SCD HSPA5 VCL FOXP1 STAT1 ADAM10 RBMS3 ZBTB20 GAPDH MINDY2 GNAS PKM TBL1XR1 EGFR MAP3K2 CCND1 EFNA5 EIF2AK2 ERO1A NFE2L2 OSMR GPHN HSPD1 SERPINB1 NFIA
CBX3 EXOC6B KHDRBS1 BRWD1 HIBCH PTK2 RBM25 MATR3 IMMP2L PYGB PUM2 ZMYND8 SPAG9 PPP2R2A ELOVL5 DGKH CITED2 CAMKMT MON2 PPP1R9A TUT4 NBEA TOB1 ARL4C HSD17B12
UBE3A ROCK1 CDC42BPA SEC23A VPS13B UBE2R2 SPRY4 SEPTIN7 DYM CHD1 ZNF644 ARID2 RPL35A PARP14 DPYD ZNF292 CCDC68 GOLGA4 AP3B1 SPIDR SFMBT1 CDC27 MBNL1 TAPBP SMYD3
RAD21 PLEKHA4 B2M HMGCS1 DDX17 GLI2 DCUN1D4 RIGI BBS9 NUP58 CARD16 SRPK2 RAD51B RFX3 FBXL17 PRRC2B GOLM2 MED13L OSBPL9 SPRED2 CLASP2 SEMA3A HNRNPD TRAM1 GCNT1
